Organism: Homo sapiens
Source: Enrichr library RNAseq Automatic GEO Signatures Human
Set type: genes differentially expressed between conditions of a GEO RNA-seq study

Up-regulated or higher (250):
KIDINS220 MYH10 CHD9 POLQ LRBA KNL1 GCC2 RNF213 NSD1 HERC1 SLFN5 NBPF14 EIF3A SMC3 BOLA2 AFF4 HYPK PIKFYVE HMGB1P5 SKIC3 BLTP1 ZBTB37 EXPH5 CCDC18 BP-2189O9.2
TUT7 MED13L BDP1 RSF1 BMS1 BIRC6 EIF2S2P4 VPS13C SYCP3 NRSN1 CCDC144BP BP-21264C1.1 C5orf63 CASP8AP2 MYCBP2 RAD50 HUWE1 CTC-432M15.3 NEMF TNRC6B RBM25 KIF3B PRRC2C ATRX INO80D
PNN RP11-468E2.2 MMP16 FAT1 PRUNE2 ANK3 EIF5B KMT2A RBBP6 PPIG NEDD4 TAOK1 TRIP11 PATJ ZNF638 PEG3 ASXL2 NBPF19 TAF1 SMG1 SNX30 ASPM ZNF33A DSP SETD2
LLFOS-48D6.2 CCAR1 BOD1L1 ESF1 AHCTF1 USF3 NIN MAB21L3 MDN1 HMGCS1 BPTF DDTL RPL9 AP000769.1 DIP2B KIAA1328 MIPOL1 ZNF37BP ATG2B NBPF10 RPL36A-HNRNPH2 CRYBG3 DMXL1 MED13 MIA3
PLLP ATR RPS24 ZNF37A RGPD8 UBR5 HEATR1 GON4L GOLGB1 PCSK5 UQCRB CHD6 RP11-1035H13.3 TP53TG3C HSPA4 IGF2R NCOR1 KMT2C ARID4B LCOR KTN1 DGKH COBLL1 IPO7 NSRP1
ATOSA PHIP UBR4 CHD8 MRTFB TASOR2 NCR3LG1 WDFY3 ANKRD17 LRRC37A4P MMACHC DICER1 ASCC3 UTP20 ZNF292 DMXL2 KAT6A GOLGA4 RPAP2 REV3L FASTKD2 CEP250 NME7 PLCG2 HSP90AB2P
TPR MDM2 AKAP13 HMGCR MKI67 ZNF91 HMBOX1 PRKDC BRCA2 AP000275.65 CENPE NCOA2 SETX VPS13A ACACA DNAJC2 LPP CAMSAP2 BRWD1 CLIP1 MED1 TMEM45A MACF1 FNBP4 ZC3H13
TBC1D8B HECTD1 AHNAK RB1CC1 ASH1L UPF2 ADAMTSL3 TTC3P1 RALGAPA1 ARHGAP21 NFAT5 CIMIP2A ZNF106 CHD1 DMTF1 CENPF RPL23A ANKRD12 UBN2 DNTTIP2 NIPBL GIGYF2 TCEA1P2 BCLAF1 GPATCH4
PCM1 EEA1 AC010970.2 DDX46 SLTM CEP290 THOC2 NKTR DYNC1H1 SMN2 MGA ITSN2 SACS ADAM7 USP47 FRYL ZNF460 ZNF480 ATP2B4 ZBED6 ARHGEF12 SLK SYNE2 USP34 APC
RFX7 ANKRD26 MAP1B NOLC1 RAB3B AKAP9 RYR2 PSD3 CEP350 REL LAMA3 RPL17-C18orf32 RPS27A HIVEP1 BORCS7-ASMT ARFGEF3 MYO5A AC023283.1 RICTOR HSPA4L CEP295 UTRN USP9Y RANBP2 CTD-2331H12.8

Down-regulated or lower (250):
FNDC10, NPDC1, TSPO, MAF1, ISOC2, SRP9P1, CITED2, AC012314.1, ATP6V0E2, MLST8, SLC25A10, FAM174C, SOX4, ZBTB7B, PLPPR2, PKN1, PRR7, CACFD1, PKMYT1, B3GALT6, PCK2, PRXL2B, TYSND1, YIF1A, PRSS8,
YIF1B, UBALD1, NDUFA11, IER2, PFN1, DHRS3, SLC39A3, PITX1, H2AX, RP11-350O14.18, CEBPA, RHOB, NSMF, DOHH, SLC25A22, SPATA2L, MZT2A, CRACR2B, VASN, AC012314.3, AC012314.6, ALDH16A1, PWWP2B, ZNF787, PAK4,
SLC2A4RG, MT-ND3, ELK1, MBD3, UBALD2, EGFL7, NUBP2, SPDEF, AJUBA, PRDX2, ADAT3, SLC4A2, PIM3, PNPLA2, MZT2B, AC012314.4, FASTK, RAB43, IRF2BP1, GPX4, TTYH3, ERF, TRABD, CARD19, SPNS1,
H1-10, REPIN1, C11orf68, C8orf82, CLDN3, IGFBP2, HES4, RECQL4, AC090498.1, GAA, EIF4EBP1, MPG, CKB, RAVER1, ANTKMT, HES6, MAP3K11, RPS6KA4, SAPCD2, PDF, BRAT1, NICOL1, GNB2, PGLS, GDF15,
RNF126, GCHFR, EFNA3, DDIT4, FAAP20, NDRG1, CTD-2116N17.1, METRN, TIMM17B, TCF3, TMEM132A, NRARP, FAM89B, HPN, CTXN1, C1orf122, EEF1A1P5, AKT1S1, SLC1A5, ZNF358, POLR2E, EPN1, NR2F6, DVL1, NDUFS7,
TSC22D4, MED16, PLEKHH3, ABHD17A, TMEM238, LTBP3, ARHGDIA, RASSF7, TTLL12, COXFA4L2, TRIB3, ABHD8, VPS51, SNTA1, SLC52A2, JUND, IRAK1, ATP5F1D, FTL, RAB11B, REEP6, THEM6, DYNC2I2, RTL8C, PHLDA2,
LY6E, CEBPB, RTN4RL2, LRFN1, CD320, CSNK1G2, SACK1H, PDXP, PPDPF, CAPN15, B4GALT2, GAMT, ZNF444, NME1-NME2, GAS2L1, ESRRA, ZDHHC12, NXPH4, EMC10, CHLSN, SELENOM, BBLN, SCAF1, SFT2D3, ENDOG,
FKBP8, SCAMP4, FBRSL1, CISD3, STK11, HPCAL1, ALDOA, TBC1D3K, DCXR, SLC33A2, TMUB1, BCAR1, CLEC11A, SLC25A1, SLC22A17, HSPB1, MAZ, BAD, CHAC1, TMEM54, CHPF, CDK2AP2, SCAND1, CPTP, DPP7,
TM7SF2, GATA2, PLD3, MKNK2, TMEM259, MEX3D, LRRC26, CST3, TMEM250, SPON2, GPR137, SNAPC2, LRP3, TPRN, LDOC1, CDT1, CORO1B, MCRIP2, E2F1, KIAA2013, RPS2, AURKAIP1, MAP1S, AGPAT1, NAPRT,
CCDC85B, PIK3R2, IRF2BPL, BTBD2, HLA-A, AC012314.5, PCSK1N, TECR, YDJC, KLF16, MVB12A, JUNB, SOX12, AC012314.2, PPP1R16A, VWA1, UBE2S, MIDN, DNLZ, CBX4, SHARPIN, SREBF1, GPAA1, MCRIP1, MIF

Set: Profilings Parp1 Parp2 Pharmaceutical GSE114273 3
Study: GSE114273
